Organism: Homo sapiens
Source: BioGRID ORCS
Library: GECKO (CRISPRn, knockout, Cas9)
Format: Pool, negative selection
Genes scored: 228
Analysis: RIGER
Study: Tian M (2023), PMID 36584827

Hits (228):
MMD2, STON1-GTF2A1L, PRR29, SLC38A10, TREM1, BTNL8, VLDLR, PHF21B, WFDC2, ZNF624, SEMA7A, AIFM3, SPEF2, CARD8, RORA, KAZN, ERCC1, ZER1, TLR10, FZR1, PLEC, MTERF1, FGFR2, ARHGAP6, RAB34,
RAB11A, FCAR, NRP1, GPX1, PLPPR5, MKS1, PRKCQ, FAM170B, CD6, BLK, ANK3, ACSS2, PRAMEF2, UBE3A, AFF3, ANTXR1, SH3GLB1, TPPP, TMEM217, VIT, BEND7, DGKG, CACNA1G, TIAM2, TMEM168,
KCNK17, CXXC4, PHLDB2, GIT1, LRRC23, FAS, MAGEC1, VCAN, FIGN, COMT, SCNN1A, PABPC1L, DLGAP1, MIB2, LRP6, TXNDC2, N4BP3, MAN1C1, SLC30A6, BAZ2B, CAMKK2, GABARAPL1, FXYD6, NR4A3, PELI3,
TRPC4, GATA1, FAM193A, TNR, OPCML, ARPC5L, ESM1, LYPD5, VEGFA, GCM1, CACNA1C, ZNF385D, MAP3K20, ARL1, KRT80, IGFALS, DHRS1, MTFP1, RAB37, HDAC9, BMPR1B, SPI1, CHAT, ZFYVE28, PDE9A,
PDLIM4, HCAR2, BABAM2, GHRH, TRIM21, LMBR1L, GJB5, PGC, CNOT4, TMEM126A, P2RX4, TUSC3, IP6K1, ERG, CRTC1, SLC23A1, TTC24, JCAD, NFKBIL1, ITGA2B, TFF2, KLK8, SPATA20, IGF1, PKP1,
OSCAR, SMOC1, MEN1, KIF2B, ADRA1A, CRYBB1, C2, POLL, VPS41, GCK, ADAMTS13, SLC44A5, VAMP2, ZCWPW2, HNRNPCL1, EPB41L1, MRPL10, RIPOR1, AKR1C4, CDKN2C, ELF1, SLC24A4, MARK2, TBC1D12, DCLK2,
SLC25A30, TCL1B, NFASC, SEC14L4, ASH1L, BIRC3, PLPP7, PITPNM2, TNIK, CALB1, TMEM167B, BMX, MIA2, C9orf78, NAT1, STARD3NL, TMEM158, MADD, ERICH4, ZNF214, ACADL, MAIP1, SMR3A, CD46, DCX,
RGN, IFT122, LRRC25, ALDH3A1, ZMYND8, PSMC4, UBE2D4, NPSR1, EGLN3, RHOD, KYAT1, ANGPT2, CDK5, ANO6, MSS51, PACSIN2, FAM13B, KLK11, MPC2, ENOSF1, ROBO4, SURF1, OR8J3, TRAPPC2L, PLA2G1B,
PAM, NTAN1, DGLUCY, ZSCAN30, PKM, PDGFD, GRIK2, PCCA, CLEC12B, WNT8A, SNRK, ZKSCAN7, DENND1A, TEX9, KCNV2, NOSTRIN, GLRB, RPL36AL, COPS4, RSPO1, SSBP2, RNF152, RNF146, QKI, MAN2C1,
FIRRM, PSG3, ZNF555

Screen: Decreased drug resistance in A-549, Formaldehyde 150.0 µM
KO of the hit genes results in increased sensitivity to formaldehyde
Cells: A-549 (Lung Cancer Cell Line)
Setup: Drug Exposure, 10 Days, Formaldehyde 150.0 µM
Phenotype: response to chemicals
